# BRD-K94173926_-666_MCF7_24.0_h_10.0_um

Organism: Homo sapiens
Source: Harmonizome dataset LINCS L1000 CMAP Signatures of Differentially Expressed Genes for Small Molecules
Set type: small molecule perturbation
Association: gene-small molecule associations by differential expression of gene following small molecule perturbation
Measurement: gene expression by L1000 assay

Increased expression (44):
- BTG1 (BTG anti-proliferation factor 1)
- ADGRG2 (adhesion G protein-coupled receptor G2)
- ASNS (asparagine synthetase (glutamine-hydrolyzing))
- ARHGEF2 (Rho/Rac guanine nucleotide exchange factor 2)
- RAP1GAP (RAP1 GTPase activating protein)
- NCAM1 (neural cell adhesion molecule 1)
- 1060P11.3
- KLF4 (KLF transcription factor 4)
- MFAP5 (microfibril associated protein 5)
- PSAT1 (phosphoserine aminotransferase 1)
- DDIT3 (DNA damage inducible transcript 3)
- TSKU (tsukushi, small leucine rich proteoglycan)
- GFPT1 (glutamine--fructose-6-phosphate transaminase 1)
- BEX1 (brain expressed X-linked 1)
- MAP7 (microtubule associated protein 7)
- NUPR1 (nuclear protein 1, transcriptional regulator)
- TYROBP (transmembrane immune signaling adaptor TYROBP)
- BGN (biglycan)
- DDIT4 (DNA damage inducible transcript 4)
- TFAP2A (transcription factor AP-2 alpha)
- TSC22D3 (TSC22 domain family member 3)
- NFIL3 (nuclear factor, interleukin 3 regulated)
- GADD45A (growth arrest and DNA damage inducible alpha)
- CDKN1A (cyclin dependent kinase inhibitor 1A)
- RGS1 (regulator of G protein signaling 1)
- MGP (matrix Gla protein)
- LCN2 (lipocalin 2)
- KIF5C (kinesin family member 5C)
- DUSP5 (dual specificity phosphatase 5)
- SLC2A10 (solute carrier family 2 member 10)
- PTPRD (protein tyrosine phosphatase receptor type D)
- IFRD1 (interferon related developmental regulator 1)
- A2M (alpha-2-macroglobulin)
- COMP (cartilage oligomeric matrix protein)
- LEF1 (lymphoid enhancer binding factor 1)
- SAT1 (spermidine/spermine N1-acetyltransferase 1)
- SERINC5 (serine incorporator 5)
- SLC7A11 (solute carrier family 7 member 11)
- HMOX1 (heme oxygenase 1)
- COL15A1 (collagen type XV alpha 1 chain)
- PEG3 (paternally expressed 3)
- MMP13 (matrix metallopeptidase 13)
- ATF3 (activating transcription factor 3)
- ZFPM2 (zinc finger protein, FOG family member 2)

Decreased expression (54):
- HPGD (15-hydroxyprostaglandin dehydrogenase)
- FANCI (FA complementation group I)
- KIF20A (kinesin family member 20A)
- SFN (stratifin)
- UBE2C (ubiquitin conjugating enzyme E2 C)
- NCAPH (non-SMC condensin I complex subunit H)
- SUV39H1 (SUV39H1 histone lysine methyltransferase)
- PPIF (peptidylprolyl isomerase F)
- ITGB1BP1 (integrin subunit beta 1 binding protein 1)
- GPRC5A (G protein-coupled receptor class C group 5 member A)
- MYBL2 (MYB proto-oncogene like 2)
- EBP (EBP cholestenol delta-isomerase)
- PCLAF (PCNA clamp associated factor)
- TYMS (thymidylate synthetase)
- BAG3 (BAG cochaperone 3)
- POLD1 (DNA polymerase delta 1, catalytic subunit)
- MKI67 (marker of proliferation Ki-67)
- SNRPB (small nuclear ribonucleoprotein polypeptides B and B1)
- CENPA (centromere protein A)
- CCNF (cyclin F)
- HLA-DQA1 (major histocompatibility complex, class II, DQ alpha 1)
- FEN1 (flap structure-specific endonuclease 1)
- ASF1B (anti-silencing function 1B histone chaperone)
- MAD2L1 (mitotic arrest deficient 2 like 1)
- LBR (lamin B receptor)
- BIRC5 (baculoviral IAP repeat containing 5)
- TK1 (thymidine kinase 1)
- CDC25A (cell division cycle 25A)
- RRM2 (ribonucleotide reductase regulatory subunit M2)
- MCM2 (minichromosome maintenance complex component 2)
- PTP4A2 (protein tyrosine phosphatase 4A2)
- LIG1 (DNA ligase 1)
- CDC6 (cell division cycle 6)
- GINS2 (GINS complex subunit 2)
- MELK (maternal embryonic leucine zipper kinase)
- CCNA2 (cyclin A2)
- NR2F2 (nuclear receptor subfamily 2 group F member 2)
- MCM10 (minichromosome maintenance 10 replication initiation factor)
- UBE2S (ubiquitin conjugating enzyme E2 S)
- TOP2A (DNA topoisomerase II alpha)
- PCNA (proliferating cell nuclear antigen)
- HSPA8 (heat shock protein family A (Hsp70) member 8)
- OXA1L (OXA1L mitochondrial inner membrane insertase)
- HLA-DQB1 (major histocompatibility complex, class II, DQ beta 1)
- CDK1 (cyclin dependent kinase 1)
- CCND1 (cyclin D1)
- SPR (sepiapterin reductase)
- TUBA4A (tubulin alpha 4a)
- PKM (pyruvate kinase M1/2)
- SNRNP25 (small nuclear ribonucleoprotein U11/U12 subunit 25)
- PRC1 (protein regulator of cytokinesis 1)
- TACC3 (transforming acidic coiled-coil containing protein 3)
- SNRPA1 (small nuclear ribonucleoprotein polypeptide A')
- AGR2 (anterior gradient 2, protein disulphide isomerase family member)
